Organism: Homo sapiens
Source: Harmonizome dataset LINCS L1000 CMAP Signatures of Differentially Expressed Genes for Small Molecules
Set type: small molecule perturbation
Association: gene-small molecule associations by differential expression of gene following small molecule perturbation
Measurement: gene expression by L1000 assay

Increased expression (24):
ANPEP BNIP3 CAST CCL18 DDIT4 DRC9 EIF1AY GDF15 GRB7 HMGA1 LAMC2 LGR5 LY75 MMP12 NEDD9 P4HA1 PON2 PTX3 RAI14 RAMP1 SPAG4 TACSTD2 TGFA TSPYL5

Decreased expression (13):
- RGS5 (regulator of G protein signaling 5)
- CX3CR1 (C-X3-C motif chemokine receptor 1)
- IFI6 (interferon alpha inducible protein 6)
- CRYAB (crystallin alpha B)
- ALDH1A3 (aldehyde dehydrogenase 1 family member A3)
- 1060P11.3
- CLU (clusterin)
- RTN2 (reticulon 2)
- PCNA (proliferating cell nuclear antigen)
- KLK5 (kallikrein related peptidase 5)
- SNRPB (small nuclear ribonucleoprotein polypeptides B and B1)
- CORO1A (coronin 1A)
- PCP4 (Purkinje cell protein 4)

Set: BRD-K66909449_-666_PC3_24.0_h_10.0_um
